Genes Changed In Trichostatin A Treated STHdhQ111 Vs Control GSE129143
Homo sapiens, Enrichr library HDSigDB Human 2021

Study: GSE129143
Set type: gene signatures collected for Huntington's disease research
Resource: https://www.hdinhd.org/

Genes (1134):
ABCA8, ABCB10, ABCD2, ABCG2, ABHD17C, ABHD6, ABL2, ABLIM1, ABLIM2, ABLIM3, ABTB2, ACAN, ACER2, ACIN1, ACO1, ACOT1, ACOT11, ACOT2, ACP6, ACTG1, ACTN1, ACTN4, ACTR3B, ADAM22, ADAM8,
ADAMTS4, ADGRB2, ADGRG1, ADH1A, ADH1B, ADH1C, AFAP1L1, AFF1, AFF4, AGO2, AHDC1, AHNAK, AHNAK2, AJUBA, AKR1B10, AKR1B15, AKT2, ALDH1L2, ALOX12, AMOT, ANK2, ANKRD52, ANO1, ANO6, ANXA2,
ANXA2P2, ANXA5, AP2A2, APAF1, APBB2, APCDD1, APLP1, APMAP, APOBR, ARFGAP2, ARFGEF3, ARHGAP1, ARHGAP10, ARHGAP23, ARHGAP28, ARHGAP31, ARHGAP35, ARHGDIB, ARHGEF12, ARHGEF17, ARHGEF18, ARHGEF28, ARHGEF40, ARID1A, ARMCX3,
ARMCX6, ARNT, ARSK, ASAP1, ASNS, ASPHD2, ASPNAT, ASRGL1, ASXL3, ATF3, ATM, ATP10A, ATP1A3, ATP1B2, ATP2A3, ATP6V1A, ATP6V1B2, ATP6V1F, ATP8A1, ATP8B2, ATRAID, ATXN1L, ATXN7L3, AVIL, B3GNT9,
B4GALNT2, B4GALT2, BACH1, BACH2, BAG6, BAHCC1, BAIAP2, BCHE, BCKDHB, BCL9L, BCR, BEX3, BICD2, BLVRB, BORCS8-MEF2B, BRD2, BTBD10, BTG2, BTN1A1, BTN2A1, BTN2A2, BTN2A3P, C1S, CA6, CACNA2D1,
CACNG7, CAD, CALCRL, CAMK1D, CAMKK2, CAMSAP1, CAPN2, CAVIN1, CAVIN4, CBFA2T3, CBLB, CBX5, CCND2, CCNG1, CCNH, CCPG1, CD276, CD302, CD55, CD59, CDC42EP4, CDH17, CDH18, CDK12, CDK14,
CDK5R2, CDK7, CDKN1A, CDKN2A, CDKN2B, CDS1, CDSN, CELF1, CELF4, CELSR2, CEP104, CEP126, CEP170, CFAP20DC, CFLAR, CHAC1, CHCHD10, CHCHD6, CHD3, CHMP2B, CHRD, CHRNA5, CHST1, CLBA1, CLCN5,
CLEC2L, CLGN, CLIP1, CLPB, CLU, CLYBL, CMTM4, CNGB1, CNIH2, CNOT12, COCH, COG4, COL22A1, COL5A3, COPA, CPQ, CR1, CR1L, CREB3L2, CREG1, CREM, CRIM1, CRKL, CRLS1, CRYAB,
CRYBG1, CSAD, CSN3, CTDSP2, CTH, CTNNA1, CTNNAL1, CTNND1, CTSL, CTSV, CTTN, CUL7, CXADR, CYB5R1, CYCS, CYFIP2, CYGB, CYP26B1, CYP27A1, CYP2D6, CYP2D7, CYP2J2, CYP39A1, CYP4B1, CYP4V2,
CYTH3, DCP1B, DDA1, DDB1, DDI2, DDR1, DDX23, DDX46, DDX6, DENND2B, DGAT1, DGAT2, DGLUCY, DHX16, DHX37, DIABLO, DIP2B, DIXDC1, DKKL1, DLC1, DLG5, DNMBP, DNMT1, DOCK1, DOCK5,
DOK7, DPP7, DPY19L1, DPYSL5, DRAM1, DRC4, DSTYK, DTD1, DTD2, DUBR, DUOXA1, DUSP10, DUSP22, DUSP5, DYNC1H1, DYNLT1, DYSF, EBPL, ECPAS, EDA, EDA2R, EDIL3, EEF2K, EEFSEC, EFHD1,
EFNA3, EFNB2, EGFL7, EGR3, EHD2, EIF4G1, ELAPOR1, ELF1, ELOVL4, EMC2, EMILIN1, EMP1, ENC1, ENKUR, ENPP5, ENTPD7, EPAS1, EPB41L2, EPHB2, EPS8, EPS8L2, ERBB3, ERC2, ERMP1, ERO1B,
ESX1, ETFRF1, ETS1, ETV3, ETV6, EXOSC10, EXTL1, F5, FAAH, FABP4, FAM131B, FAM131C, FAM13A, FAM167A, FAM168B, FAM169A, FAM171A1, FAM171B, FAM199X, FAM221A, FAM229B, FAM43A, FAM76A, FARP1, FARP2,
FBLN1, FBN1, FBN2, FBXL16, FBXL18, FBXL21P, FBXO2, FBXO8, FCHO1, FETUB, FEZ1, FGD3, FLII, FLNA, FLNB, FLT4, FMNL2, FNBP1, FOSL2, FOXK1, FOXO6, FRMD4B, FRMD5, FRMD6, FRS2,
FSD1, FUS, FXR2, FXYD6, FXYD6P3, FYN, FZD1, FZD5, G6PC3, GADD45A, GADD45B, GALM, GALNT3, GALNT7, GAREM2, GARNL3, GAS2L1, GCA, GCC1, GCNT1, GDAP1L1, GFPT1, GGCT, GGH, GGT7,
GIT2, GJB4, GLCE, GLI3, GLRB, GLRX, GLT8D2, GLYR1, GMEB1, GNG10, GNG2, GOLGA3, GOLM2, GPALPP1, GPM6B, GPR107, GPR137B, GPR137C, GPR155, GPR162, GPR39, GPR85, GPSM2, GRB10, GSDMA,
GSDME, GSN, GSTM3, GSTT1, GTF2I, GTF3C4, GTF3C5, GYPC, HACD4, HAPLN4, HBA1, HBA2, HBEGF, HCFC1, HCFC1R1, HCK, HCN2, HDAC7, HDLBP, HEBP2, HECTD1, HIF1AN, HIPK2, HIVEP1, HLA-DMA,
HLA-DMB, HLA-DQB1, HLA-DQB2, HMGN3, HMGN5, HNRNPUL2, HOGA1, HOMER3, HOPX, HORMAD2, HOXB13, HPSE, HSPB1, HSPB8, HSPG2, HYAL1, ICA1, IFFO2, IFI27, IFI27L1, IFI27L2, IFNAR2, IFT57, IGF2, IGF2BP1,
IGLON5, IL1RN, IL34, IL6ST, INPP5J, INSL6, IPMK, IPO13, IPPK, IQGAP1, IQGAP2, IRF8, IRS1, ISYNA1, ITGA10, ITGA2, ITGA6, ITGB5, ITM2A, ITM2C, ITPRIPL2, ITSN1, JADE2, JAM3, JMJD8,
JOSD1, JPT2, KANK2, KANK3, KAT6A, KCNH3, KCNN3, KCNT2, KCTD10, KCTD12, KCTD20, KDM2A, KDM3B, KDM5C, KDM5D, KDR, KIAA0232, KIAA1671, KIAA1755, KIF13A, KIF1A, KIRREL1, KIZ, KLF16, KLF3,
KLF7, KLHL11, KLHL21, KLHL22, KLHL29, KLHL36, KLHL7, KLK8, KNSTRN, KPNA6, KRTCAP2, L1CAM, LAD1, LAMA2, LAMB3, LAMP1, LASP1, LATS2, LCK, LDLR, LEO1, LGMN, LIG3, LIMA1, LIMCH1,
LIX1L, LMBR1, LMLN, LMNA, LPCAT4, LPIN1, LRCH1, LRFN1, LRIG1, LRP1, LRP11, LRP2, LRP6, LRRC15, LRRK1, LUZP1, LYPLAL1, LZTS1, MACF1, MAEA, MAF, MAFK, MAN1A1, MAN2B2, MANBA,
MAP2K7, MAP3K3, MAP4K4, MAP7, MAPK1IP1L, MAPK6, MARCHF9, MAST4, MBOAT2, MCAM, MCC, MCM3AP, MCM9, MCUB, MDH2, MED12L, MED13L, MED25, MED30, MEDAG, MEF2B, MEIS3, MEIS3P1, MEIS3P2, MET,
METTL26, MEX3A, MFAP3L, MGAT4A, MGLL, MGST1, MICOS10-NBL1, MIDN, MINK1, MITF, MLF1, MLST8, MMP15, MMP25, MNT, MOB3A, MOGAT2, MORC2, MORC4, MOSPD1, MOXD1, MPP3, MPRIP, MPZL1, MSI1,
MSL1, MTA2, MTCH2, MTCL1, MTCL2, MTF1, MTFR2, MTMR12, MTMR4, MTURN, MVP, MXI1, MYH9, MYO10, MYO18A, MYO1C, MYO1E, MYO7A, MYOF, MYRF, N4BP1, NAB2, NBL1, NBN, NCAM1,
NCOA3, NCOR2, NDRG2, NDRG4, NDST1, NEBL, NEK8, NEK9, NFATC1, NFIL3, NFIX, NFKB1, NFKB2, NGF, NHLRC2, NIBAN2, NICN1, NIPSNAP1, NMNAT2, NOTCH2, NOVA1, NPEPPS, NPL, NPY1R, NR1D2,
NR2F1, NR2F2, NRBP1, NRIP3, NRK, NRN1, NRP2, NRXN2, NT5DC3, NT5E, NUAK1, NUDT4, NUMA1, NUS1, NXF2, NXF2B, NXN, NXPH4, OCEL1, OGDHL, OLFM1, ORAI2, OSBPL3, OTUD7B, OXNAD1,
P3H3, PACS2, PAFAH1B1, PAK2, PALM2AKAP2, PAPSS2, PARM1, PARVA, PATJ, PCBP3, PCDH19, PCDHB4, PCDHGC3, PCGF2, PDCD6IP, PDE10A, PDE1B, PDF, PDIA5, PDPR, PDZD2, PEAK1, PEG10, PER1, PEX7,
PFN2, PGAP1, PGD, PHACTR4, PHF20, PHKA2, PHLDA2, PHLDB1, PIANP, PIAS2, PIK3CB, PIK3R1, PIK3R5, PIP4K2B, PIP5K1C, PIR, PKHD1L1, PKIA, PLA2G12A, PLA2G4A, PLA2G7, PLA2R1, PLAAT3, PLAGL1, PLCD3,
PLCH1, PLEC, PLEKHA6, PLEKHH2, PLEKHO2, PLPP1, PLPPR2, PLS1, PLXNB2, POLR1A, POMGNT1, PON2, PPAT, PPEF1, PPFIBP1, PPM1E, PPM1J, PPM1L, PPP2R5A, PPP4R1, PPP4R4, PPTC7, PRCP, PRDX3, PRDX4,
PRDX6, PRL, PROKR1, PROS1, PRPSAP2, PRRC2B, PRSS16, PRXL2A, PTBP1, PTCD1, PTCH1, PTCH2, PTER, PTPN11, PTPN14, PTPN21, PTPN7, PTPRN, PTPRN2, PWWP3B, PXN, PYCR1, PYGO2, PYURF, QPCT,
QSOX2, RAB11FIP3, RAB11FIP5, RAB27A, RAB28, RAB37, RAB39B, RAB3B, RAB3D, RAB43, RAB6B, RABAC1, RABGEF1, RACK1, RADX, RALGPS2, RAP2A, RAPGEF1, RARA, RARG, RBBP8, RBFOX2, RBM11, RBM14, RBM14-RBM4,
RBM15B, RBMS2, RBPMS, RCN2, RDH10, RDH12, RET, RETSAT, RGMA, RGS10, RHBDL3, RHCE, RHD, RHOF, RHPN2, RHPN2P1, RIC1, RIDA, RIMS2, RNASE4, RNF128, RNF130, RNF141, RNF169, RNF40,
RPL28, RPP40, RPS16, RPS6KA6, RRAGD, RRP8, RSPO1, RTL8A, RTL8B, RTL8C, RTN4RL1, RTN4RL2, RUBCN, RUFY1, RUNDC3A, RUNDC3B, RUNX1T1, RXRA, S1PR2, SAMD1, SAMD4A, SAMHD1, SARAF, SAXO6, SBNO1,
SCAF1, SCAMP5, SEC14L1, SEC14L2, SEC16A, SEC31A, SECISBP2L, SELENOM, SELENOP, SEMA3G, SEMA4D, SEMA4F, SEMA4G, SEPSECS, SEPTIN11, SEPTIN3, SEPTIN4, SEPTIN9, SERPINB1, SERPINB9, SERPINI1, SERTAD4, SETD1B, SFMBT1, SFXN3,
SFXN4, SGCB, SGSM2, SH3BGRL2, SH3BP4, SH3GL1, SH3GL3, SH3PXD2A, SH3RF1, SH3TC1, SHANK2, SHC1, SIDT2, SIK3, SIX1, SIX4, SKI, SLC16A2, SLC17A7, SLC20A1, SLC22A17, SLC25A23, SLC25A39, SLC27A3, SLC2A8,
SLC30A3, SLC37A1, SLC39A8, SLC46A3, SLC4A10, SLC4A8, SLC50A1, SLC52A3, SLC7A11, SLC7A8, SLC8A2, SMAD3, SMARCA1, SMARCA4, SMARCC1, SMIM30, SMPDL3A, SNHG18, SNRPN, SNTB2, SNURF, SNX14, SNX9, SOCS5, SORBS3,
SORD, SOX9, SPARCL1, SPATA6, SPATA6L, SPECC1, SPECC1L, SPEN, SPOCK2, SPON2, SPRYD3, SPTAN1, SQOR, SRC, SRF, SRGN, SRPRA, SSH1, ST3GAL2, ST3GAL4, STAMBPL1, STARD10, STARD13, STARD5, STAT5A,
STAT6, STAU2, STBD1, STEAP1, STEAP1B, STK24, STK39, STMN2, STRBP, STX5, STYK1, SUCLG2, SUGP2, SULF2, SUOX, SUSD2, SUSD4, SVEP1, SVIP, SWAP70, SYN1, SYNE2, SYNE3, SYT3, SYT7,
SYTL1, SZRD1, TACC2, TADA2B, TANC1, TBC1D13, TBC1D14, TBC1D7, TBL1X, TBL1Y, TCAF2, TCAF2C, TCF24, TCF7L1, TCN2, TCTN2, TDP1, TDRKH, TEAD3, TEAD4, TFR2, TGFB3, TGFBR2, TGFBR3, THEM4,
THEM6, THSD1, TIAM2, TIGD2, TIMM8A, TIMP2, TJAP1, TJP1, TJP3, TLCD4, TLE3, TLN1, TLR1, TMBIM4, TMC6, TMEM106C, TMEM117, TMEM121, TMEM147, TMEM151A, TMEM169, TMEM209, TMEM255A, TMEM260, TMEM37,
TMEM38B, TMEM41A, TMEM63A, TMEM74, TMEM9, TMF1, TMOD2, TMPO, TMSB15A, TMSB4X, TMX2, TNFRSF9, TNPO1, TNRC18, TNRC6C, TNS3, TOMM20, TP53I11, TPD52L1, TPP1, TRAF4, TRAM2, TRAPPC10, TRIB1, TRIB2,
TRIB3, TRIM2, TRIM3, TRIM32, TRIM8, TRIO, TRPS1, TSPAN2, TSPAN5, TSPAN6, TSPAN7, TTC12, TTC13, TTLL7, TUBB3, TUBB4A, TULP4, TUSC3, TUT1, TUT7, TXLNA, TXLNG, TXNDC16, TYK2, UAP1,
UBE3B, UBE4B, UBN1, UBQLN2, UBR5, UBTF, UCHL1, UGP2, ULBP1, ULBP2, ULBP3, UNC5B, UPP1, USP4, USP5, UTRN, VASH2, VASN, VCL, VEZT, VGLL3, VGLL4, VIM, VNN1, VPS26B,
VPS37C, VPS72, WASF2, WDFY3, WDR1, WDR17, WIPF2, WNK4, WNT4, WNT6, XKR5, ZBTB1, ZBTB7A, ZC3H12A, ZC3H12C, ZC3H7B, ZC4H2, ZDHHC18, ZDHHC2, ZFP36L2, ZFPM1, ZMIZ1, ZMYND11, ZNF185, ZNF236,
ZNF277, ZNF419, ZNF436, ZNF526, ZNF608, ZNF707, ZNF773, ZNF827, ZSWIM4
